# Vitamin K4_SW1417

Organism: Homo sapiens
Source: Harmonizome dataset Tahoe Therapeutics Tahoe 100M Perturbation Atlas
Set type: drug perturbation
Association: gene-drug perturbation associations by differential expression of gene following drug perturbation
Measurement: gene expression by RNA-seq

Vitamin K4 perturbation in SW1417 cell line (Tahoe Therapeutics)

Increased expression (100):
PPP1R15A, MACC1, PCLO, VMP1, BRD2, XPO1, YAP1, HIVEP2, ARHGEF12, ANXA11, POTEF, CCNL1, APLP2, GPHN, DCBLD2, HSP90AB1, EEF2, SLC2A1, FAT1, BCL2L1, GSK3B, VEGFA, HSPA8, EGLN1, FAM3C,
EXT1, SMYD3, ELF3, PMEPA1, DSCAM, RTN4, ARHGAP42, STAT3, PLEC, SKAP2, CTNND1, PRELID2, CLDN4, ZNF148, KIDINS220, BCAS3, NCEH1, MYH9, EXOC6B, RAPH1, ZNF638, CFLAR, VCL, ID2, FHL2,
TGFA, ARRDC3, ITGAV, UBE2H, DST, MYO1E, UMAD1, MEF2A, PLAUR, SEMA3B, SMAD3, EEF1G, OSBPL10, HUWE1, PTEN, IL18, BTBD10, STK24, RAPGEF2, DCUN1D3, NHSL1, DOCK4, ATAD2B, FOSL2, CDCP1,
TXNRD1, CAPN5, HERC1, MICAL2, LENG8, MPRIP, KIAA0040, HIPK3, SCAF8, KIAA1217, KRT80, FGD6, EFNA5, SOX9, YWHAG, ARHGAP26, TNFRSF21, MAP4K4, AHCYL2, BMPR2, BCL9L, RALGAPA2, TMTC2, DPY19L1, VPS13B

Decreased expression (100):
PTMA, MAML2, PABPC1, HSPA5, KDM3A, DLG1, TMEM123, IFRD1, TMSB10, GNAS, FRMD5, SDK1, KRT18, FTL, ARL6IP1, EHBP1, H1-0, NFIA, GAPDH, HSP90B1, PGK1, TOP1, S100A6, YWHAB, TPT1,
FNDC3B, STAU1, TAF1D, SLC38A1, ARFGEF2, AHNAK, SERPINE2, PTPRN2, CALM2, MKLN1, ARID4B, CTNNA1, ANXA2, NFAT5, TRA2A, HNRNPU, GARS1, S100A10, RAD21, CD2AP, PPDPF, RPL19, IER3, GSTP1, SQSTM1,
TPX2, TAX1BP1, RPS24, BBX, UBE2C, CENPF, RBM39, PERP, USP3, RAB1A, NAMPT, CCND1, ARHGAP12, ATP1B1, ZMYND8, HNRNPA2B1, ECT2, EPB41L1, FUS, P4HA1, RICTOR, TFRC, LOC112694756, UBC, NDRG1,
NOP58, MSI2, RPL8, RPL32, KDM5B, RPL18, UBR5, UPF2, GMDS, SLC25A36, EZR, LARS1, NUCKS1, RPL35A, LMNA, RPS5, RPS13, ANKHD1, PDIA3, RPS21, ESYT2, RPL37A, FNBP1L, CDK13, RAB7A
